Organism: Homo sapiens
Source: CM4AI KOLF21J CRISPRi Gene Perturbation Atlas, Harmonizome

Up-regulated genes (248):
SPDYC, ZAR1L, UPB1, TRABD2B, PRSS21, LRRN4, SLC39A5, MIF, BHLHA15, EVI2B, PTGDR2, TBX1, ANKMY2, VDAC1, RIBC1, DOK7, EVPL, LRRC70, HBM, SERPINA9, NOS2, GATA4, GMNC, PLA2G2A, CCNI2,
CAPS, DVL1, LY6G6C, TMEM225, CSAG1, BIN2, MICAL2, UPK3A, ALPK2, NPIPB8, ENOX1, SNRPD1, GPR12, RSPH1, CBS, OTOP2, SCAPER, MYZAP, IFITM3, DLK1, TBC1D15, TSSK2, PGS1, UGT2B7, ANKRD62,
KAT2A, ALDH1A3, ADRB1, PCDHGA3, TPSB2, CTSZ, ALKBH4, ZMYND12, NANOS3, MYOCOS, DBNDD2, ISL1, VAV1, ARL5C, NARF, RSPH4A, GABRB2, NR2E1, PLEKHB2, AMH, TTC24, APOL2, MYO16, TBX15, INSM1,
C1orf202, SIGLEC15, CROCC2, PNLDC1, OGG1, HCAR1, THSD8, HMGN5, OTOF, TBC1D3I, CENPS, SPANXB1, SCG2, CELA3A, FBXO34, MLN, SLC22A8, MZF1, GOLGA6A, HHATL, AGAP4, SRL, TRAP1, ODF1, ZFP36L1,
PLEK2, CYBB, SPAM1, MC4R, ALDH3A1, CXorf58, SLC25A45, CTXND1, CYB561A3, DNAJC5B, RAD50, SLFN12L, CLIP2, GUCY2F, CCN6, TBX10, MAPK12, CD160, ENDOU, MLIP, MRC1, DRD5, ELL3, RUBCNL, LY6L,
FMOD, MYBPHL, GPR61, OBI1, HCFC2, SQOR, TNNT2, INPP5E, MATCAP2, KCNA5, PCDH8, C1orf185, LRRC36, TCIM, SCRT2, P2RX1, MAGEH1, CFAP97D2, RPL17, HMGCLL1, FLACC1, GSTP1, CFP, CCL5, GPRC5A,
KCNA7, KRIT1, TMPRSS3, CHRNA10, GNAT2, TBC1D3L, C5orf52, ADARB1, FMNL1, C6orf118, ADAM18, CYP2C18, PRRT1B, SLC35B4, BTBD18, GTF2A1L, IGIP, OPN1SW, FREM3, EIF2B3, SAA2, VWA3B, TCP1, SVIL, VPS35,
RDH16, BIRC3, PRDM12, NOC2L, MUC15, R3HDML, LYZL1, ELAVL4, CD226, PGC, OOSP1, CYP2F1, PNKP, MYO7B, NIBAN3, MRPS10, DNMT3A, OSR2, MST1, IRF4, CEBPE, IFITM10, LOC102724877, DNAJB11, RHOXF2,
GDF10, FGFBP1, ZNF496, CHTF8, HSD17B2, DLX3, RAB39B, PCDH17, CMTM2, FAM151A, MAP3K11, NPIPB15, SYTL4, SIX2, CNGB1, SPRR2F, SNX17, TXNDC8, RTP3, RSPH10B, GJD4, FAM228A, CLDN34, PLA2G2C, LIN7A,
IFI44, IGFBP2, CLDN9, TPPP2, CPLX4, OPRM1, IMPG1, CXCR6, SPAG8, ERMN, CCL22, PAX2, FIMP1, UMOD, ACKR2, TRPM8, SART3, GJD3, NPPA, ZNF410, TGM1, DDX46, YTHDC1

Silenced gene: XBP1
